# CRCGN013_HEPG2_24H:F01

Organism: Homo sapiens
Source: Harmonizome dataset Carcinogenome Chemical Perturbation Carcinogenicity Signatures
Set type: small molecule perturbation
Association: gene-small molecule perturbation associations by differential expression of gene following small molecule perturbation
Measurement: gene expression by L1000 assay

ethyl alcohol 42.4 um perturbation at 24 h in HEPG2 (Carcinogenome)

Increased expression (20):
- LCN2 (lipocalin 2)
- GPER1 (G protein-coupled estrogen receptor 1)
- CBR3 (carbonyl reductase 3)
- IKZF1 (IKAROS family zinc finger 1)
- PPARG (peroxisome proliferator activated receptor gamma)
- HLA-DMA (major histocompatibility complex, class II, DM alpha)
- BACE2 (beta-secretase 2)
- C2CD2 (C2 calcium dependent domain containing 2)
- SNAP25 (synaptosome associated protein 25)
- TIAM1 (TIAM Rac1 associated GEF 1)
- NOSIP (nitric oxide synthase interacting protein)
- MCUR1 (mitochondrial calcium uniporter regulator 1)
- DCUN1D4 (defective in cullin neddylation 1 domain containing 4)
- SSBP2 (single stranded DNA binding protein 2)
- SMARCD2 (SWI/SNF related BAF chromatin remodeling complex subunit D2)
- DNAJB2 (DnaJ heat shock protein family (Hsp40) member B2)
- NUDT9 (nudix hydrolase 9)
- CREB1 (cAMP responsive element binding protein 1)
- TBXA2R (thromboxane A2 receptor)
- FCHO1 (FCH and mu domain containing endocytic adaptor 1)

Decreased expression (19):
- OXA1L (OXA1L mitochondrial inner membrane insertase)
- ACOT9 (acyl-CoA thioesterase 9)
- CNDP2 (carnosine dipeptidase 2)
- CDC20 (cell division cycle 20)
- IARS2 (isoleucyl-tRNA synthetase 2, mitochondrial)
- SLC35F2 (solute carrier family 35 member F2)
- TCERG1 (transcription elongation regulator 1)
- RAI14 (retinoic acid induced 14)
- TLE1 (TLE family member 1, transcriptional corepressor)
- MAPK13 (mitogen-activated protein kinase 13)
- GNAS (GNAS complex locus)
- CCNB2 (cyclin B2)
- CRK (CRK proto-oncogene, adaptor protein)
- DNAJB6 (DnaJ heat shock protein family (Hsp40) member B6)
- SNX11 (sorting nexin 11)
- SMPDL3A (sphingomyelin phosphodiesterase acid like 3A)
- GRB7 (growth factor receptor bound protein 7)
- FJX1 (four-jointed box kinase 1)
- RGS2 (regulator of G protein signaling 2)
